Organism: Homo sapiens
Source: Enrichr library RNAseq Automatic GEO Signatures Human
Set type: genes differentially expressed between conditions of a GEO RNA-seq study

Up-regulated or higher (250):
RTP4, NFAT5, MEAF6, BBOF1, OAS2, WLS, ROPN1L, SMOC2, UBE2L6, GAS2L2, STK36, FXYD6P1, CAPN13, DAB2, MYSM1, THBS4, F13A1, TRIM21, SRSF5, FGF14, PPM1K, RAG1, XAF1, OXTR, MSNP1,
NPIPB4, MYO1B, ENKUR, EFCAB12, NRP1, NPIPB5, GPR34, LRRC46, LRRIQ1, NKTR, RSAD2, PSAT1, ITGA10, SKAP2, CIBAR2, PHLDB2, DAPP1, TMEM40, TSPAN5, WDR19, IGFBP7, ALDH1L2, CAPN8, CDH11, ABI3BP,
DDX60, KLF7, ELK3, DDIT3, DNAI7, DRC9, APOL6, ARRDC3, SPARC, MYD88, ZNF84, SH3PXD2A, HERC6, SAT1, IRF9, ZNF83, RP11-344H11.5, SLC51B, DTNA, RP11-1036E20.7, CCDC30, CFAP210, LGALS3BP, BGN, NEK5,
UBC, GOLGA6L9, DUSP6, IFI6, CCN2, LRIG3, CAPG, PARP14, DNAH2, CFAP69, CXCL13, RPL21P66, AGAP9, USP54, CCR5, B2M, IFT172, IFIT3, BNIP3, IFIT2, ZNF26, LCP1, DMD, C1R, USP32P1,
SP3, RP11-864N7.2, CFAP43, CFAP45, CCDC80, IFIT5, LGALS3, ZNF512, GOLGA2P5, ODAD4, MYL12A, ZNF33B, DDX60L, TTC6, STAT2, IFIH1, THBS2, ZC2HC1C, IGF1, CNOT2, OAS1, KRT8P5, MMP2, PSMB8, CAPS2,
DRC3, CEP83, LMO2, RPSAP23, BEST1, PARP9, ZNF25, SAMD9, GJC3, TAGLN, CARINH, MEDAG, ZNF655, CREB5, SAMD9L, CDHR3, COL5A2, PRRX1, IFIT1, VWA3A, SPEF2, PFDN5, SP110, DSE, PRKAR1AP1,
DNAJB13, CDHR4, TUBA1A, MTSS1, CRISP3, ZNF10, IFI35, CST6, DNAAF1, PI16, SPAG8, TNFAIP3, WSB1, CCDC170, FGD6, RSPH1, TRANK1, KLF3, NRP2, HLA-B, LCA5L, IQCN, DTX3L, EIF2AK2, ANXA1,
BST2, SERPINA3, BSCL2, TBC1D8, CFAP47, DAPK1, DCAF8L2, SP100, NCF4, STEAP1, COL1A2, ERICH3, LCOR, DUSP10, RIGI, CFAP44, RP11-231C14.4, ALOX5AP, PLSCR1, TTC21A, WDR54, SAXO4, MGLL, ARMC3, PCSK5,
B9D1, FXYD3, AGBL2, MX1, EPSTI1, GATM, C1QTNF5, IFI27, HOATZ, FANK1, CTSS, CDC20B, LAP3, HNF4G, AZGP1, C3AR1, TDRD7, MOK, NPHP1, C3, CCDC88A, LRRK1, IGIP, KLK11, MYL6,
HLA-C, SFRP2, AK8, CYP4X1, PI15, ZMYND10, AC023908.1, ASPN, RHCG, OAS3, DNALI1, STEAP2, CPEB1, ABCA1, ANKRD36, ZBBX, DERA, EVA1C, SDR16C5, PWWP3B, TSPOAP1, HILPDA, STAT1, CLK1, ITGBL1

Down-regulated or lower (250):
TAPBP, GATA3, PARP1, ENTREP3, EIF4G1, SLC1A5, ACLY, FN3K, RHOBTB3, PTPN14, PRKACA, SREBF2, JTB, FAM111B, FOXM1, FGFR2, BRI3BP, NCAPD3, WNK1, GPRIN1, IGFBP5, DNASE2, IFT25, MBOAT7, CYP1B1,
RTN4, ABAT, GBF1, SLC7A5, MANEAL, TENM3, LARGE1, PTP4A2, CBX5, TMEM132A, ATP13A3, WBP11, BAG6, JUP, DTL, SLC20A1, E2F2, PRRC2A, ITPKB, ABL1, TGFBR3, BAG3, KCTD3, VSIG10L, SHCBP1,
KDM4B, CCAR2, TP53, INCENP, MCM4, RNPEP, KANK2, URB2, DHTKD1, DHFR, LPCAT1, ANXA9, RAB29, PACS1, SRCAP, PTGER3, PTGFRN, HK1, GTF3C1, PCYOX1, NOMO2, WWC3, TOB1, IGF2R, TMEM139,
LAMP1, BACE2, HEG1, CAPNS1, TCF7L1, MGP, RP11-544M22.13, PEX6, ATP1A1, PLOD1, TFRC, NNT, PRKCSH, KHSRP, HNRNPUL2, CERS2, NHERF1, SUMF2, ZNF687, SF3B4, RAPGEF1, CDC42BPB, SUPT6H, SCIN, FBXO45,
REEP6, JPH2, NFE2L1, PXDN, SYT12, UPK3B, C14orf132, TAF5L, CRABP2, GMPS, POM121, MTCL2, LARP1, PCDHGC3, LEMD2, CLDN1, NFIC, GPC6, KCNK2, OSBP, ATP6V0A1, HDGF, BAHD1, AURKA, KIF1C,
MAP6D1, SOX13, IVD, DHCR24, PDCD4, ALDH5A1, EPHB3, SEZ6L2, SEMA3F, SLC7A1, HNRNPL, PLOD2, DDR1, AUTS2, TEAD1, ADGRG1, LRIG1, LAMC1, MYORG, PPP1R10, VKORC1L1, EEF1A2, ICMT, AP2M1, RNF187,
MAN2A2, PLEKHA6, RRM2, APLP1, HMCES, PHF13, EPHX1, CDV3, C1orf198, FJX1, HTATIP2, PABPC1, POM121C, RBM20, CRIM1, CENPF, KCNK5, KHDRBS1, HNRNPUL1, GRB2, RGP1, PRRC2B, FLVCR1, DIAPH3, PRC1,
ADD1, LAPTM4B, RRM1, CRAT, ASPM, CCNK, SF3B2, LMNB1, SHC1, SLC38A7, PEG10, CAPN1, SMC4, SCARB1, FAM168B, DAG1, DIAPH1, POLR2A, SMARCC2, ELAVL1, L3MBTL3, OGDHL, SCD, CLPTM1, PRCC,
WWC1, YWHAG, SHOC2, KPNB1, KRT8, CAPZB, PHACTR1, NBPF15, GYS1, CNOT12, INPP5J, SYVN1, CES2, CMTM4, RXRA, SURF4, USP22, WDR26, ATP2A2, MAN2B1, RCC2, SACK1D, MBOAT1, NAXE, ARHGAP35,
ASS1, SF3A1, GALNT2, MUC1, ARHGAP11A, AKT1S1, BROX, CCND1, QPRT, NPLOC4, BLTP3A, FOXRED2, VCP, JAK1, TBC1D10B, SLC25A23, USP7, ADCY9, ELK1, PCGF2, IARS2, KDM2A, ADAMTS15, YTHDF1, GNB1

Set: Class Gata3 Reprograms Gain GSE99479 14
Study: GSE99479
